Gene set: CPC006 SW620 6H-auranofin-10.0
Species: Homo sapiens
Database: Enrichr library LINCS L1000 Chem Pert
Set type: genes differentially expressed after treatment with a drug or compound
Resource: https://clue.io/

Up-regulated or higher (55):
ASS1 FOXC2 NPM1 ATP6V0A1 EPS8L1 ELAC2 SQOR HNRNPH2 INVS PTK2B CD164 UTP14A COPZ2 PAX8 MYDGF SEC22B ATXN2L HSP90B1 DICER1 ITM2B CD44 MELK ARHGAP33 HOMER3 ZNF586
APOE STUM ARL6IP1 KLK3 DTL PDIA6 ARHGAP35 IGFBP2 PTMA RRN3 ODR4 TATDN2 AQP4 NR4A2 NEU2 EPOR CCDC81 HEMK1 INKA2 ADH5 ADCK2 DNASE2 EN1 RNF34 PTPN22
DMWD IGHM IGFBP1 KIF18B BTBD3

Down-regulated or lower (62):
YKT6, CHD7, BAD, E2F1, DNAH6, GDPD5, CPNE6, CAPG, ASAH1, NPAT, ACSF2, OXCT1, DUSP3, CEP68, CENPN, CES3, DEPDC5, STAT1, ACTB, PGRMC1, SPAG7, AKAP13, DEFB1, CYP2A7, CENPS,
SATB1, BCL6, CBLB, CCND3, DYNC1LI2, KCNS3, ATF6, DDX4, COPB2, PRPF18, SMNDC1, HTR5A, LCOR, HBB, ENSA, SESN1, ENDOU, CR2, EVC, CTTN, CEP76, DBI, CLN3, EEIG1, ARHGAP33,
ADK, STAT5B, CHD3, PARP1, CNTLN, ELK4, ARID5B, SERPINA6, GPR88, CEP97, LSR, HARS1
